Gene list: CPC002 VCAP 6H-geldanamycin-10.0
Species: Homo sapiens
Database: Enrichr library LINCS L1000 Chem Pert
Set type: genes differentially expressed after treatment with a drug or compound
Resource: https://clue.io/

Up-regulated or higher (76):
- RRP8 (ribosomal RNA processing 8)
- CDK10 (cyclin dependent kinase 10)
- CYP2W1 (cytochrome P450 family 2 subfamily W member 1)
- CDV3 (CDV3 homolog)
- GRID2 (glutamate ionotropic receptor delta type subunit 2)
- CACNA1I (calcium voltage-gated channel subunit alpha1 I)
- UBE3B (ubiquitin protein ligase E3B)
- SLC22A1 (solute carrier family 22 member 1)
- DPM3 (dolichyl-phosphate mannosyltransferase subunit 3, regulatory)
- KLHL21 (kelch like family member 21)
- SLC30A10 (solute carrier family 30 member 10)
- PKLR (pyruvate kinase L/R)
- ABHD2 (abhydrolase domain containing 2, acylglycerol lipase)
- PPARG (peroxisome proliferator activated receptor gamma)
- STIMATE (STIM activating enhancer)
- RREB1 (ras responsive element binding protein 1)
- CNTN1 (contactin 1)
- SPINK2 (serine peptidase inhibitor Kazal type 2)
- CEMP1 (cementum protein 1)
- HSPH1 (heat shock protein family H (Hsp110) member 1)
- MELK (maternal embryonic leucine zipper kinase)
- CEP104 (centrosomal protein 104)
- NREP (neuronal regeneration related protein)
- NPEPL1 (aminopeptidase like 1)
- JPT2 (Jupiter microtubule associated homolog 2)
- HSP90B1 (heat shock protein 90 beta family member 1)
- C5 (complement C5)
- MVB12B (multivesicular body subunit 12B)
- RNASEH2A (ribonuclease H2 subunit A)
- PKP3 (plakophilin 3)
- IFI44L (interferon induced protein 44 like)
- RPL18 (ribosomal protein L18)
- RGS5 (regulator of G protein signaling 5)
- SSTR3 (somatostatin receptor 3)
- SPPL2B (signal peptide peptidase like 2B)
- PLXNB1 (plexin B1)
- DICER1 (dicer 1, ribonuclease III)
- SQLE (squalene epoxidase)
- RPA1 (replication protein A1)
- PRB1 (proline rich protein BstNI subfamily 1)
- AKAP9 (A-kinase anchoring protein 9)
- CRISP3 (cysteine rich secretory protein 3)
- PPP1R14B (protein phosphatase 1 regulatory inhibitor subunit 14B)
- CYLD (CYLD lysine 63 deubiquitinase)
- FNBP1 (formin binding protein 1)
- BSPRY (B-box and SPRY domain containing)
- CLEC16A (C-type lectin domain containing 16A)
- EPOR (erythropoietin receptor)
- COL11A2 (collagen type XI alpha 2 chain)
- HEY1 (hes related family bHLH transcription factor with YRPW motif 1)
- PLXDC1 (plexin domain containing 1)
- SIKE1 (suppressor of IKBKE 1)
- SNCA (synuclein alpha)
- DENR (density regulated re-initiation and release factor)
- HADHA (hydroxyacyl-CoA dehydrogenase trifunctional multienzyme complex subunit alpha)
- EDA2R (ectodysplasin A2 receptor)
- CIB2 (calcium and integrin binding family member 2)
- ZNF586 (zinc finger protein 586)
- ITGBL1 (integrin subunit beta like 1)
- PODXL (podocalyxin like)
- SRC (SRC proto-oncogene, non-receptor tyrosine kinase)
- FSCN1 (fascin actin-bundling protein 1)
- PLXNA1 (plexin A1)
- SLC3A2 (solute carrier family 3 member 2)
- PHGDH (phosphoglycerate dehydrogenase)
- GLRA3 (glycine receptor alpha 3)
- PTK2B (protein tyrosine kinase 2 beta)
- ECEL1 (endothelin converting enzyme like 1)
- SOD2 (superoxide dismutase 2)
- NUBP2 (NUBP iron-sulfur cluster assembly factor 2, cytosolic)
- POLR3F (RNA polymerase III subunit F)
- JUN (Jun proto-oncogene, AP-1 transcription factor subunit)
- AKAP8L (A-kinase anchoring protein 8 like)
- PRX (periaxin)
- RBM15B (RNA binding motif protein 15B)
- SOX11 (SRY-box transcription factor 11)

Down-regulated or lower (35):
- GPR161 (G protein-coupled receptor 161)
- LINC01565 (long independently transcribed non-coding RNA 1565)
- CNOT4 (CCR4-NOT transcription complex subunit 4)
- EED (embryonic ectoderm development)
- IGF2BP2 (insulin like growth factor 2 mRNA binding protein 2)
- BNIP3 (BCL2 interacting protein 3)
- CTTN (cortactin)
- LHFPL6 (LHFPL tetraspan subfamily member 6)
- ZNF10 (zinc finger protein 10)
- ZNF451 (zinc finger protein 451)
- PGRMC1 (progesterone receptor membrane component 1)
- ADK (adenosine kinase)
- CDC14B (cell division cycle 14B)
- CASP3 (caspase 3)
- DNAJC9 (DnaJ heat shock protein family (Hsp40) member C9)
- COPB2 (coat protein complex I subunit beta 2)
- ARHGAP35 (Rho GTPase activating protein 35)
- TIMM17B (translocase of inner mitochondrial membrane 17B)
- ARHGAP25 (Rho GTPase activating protein 25)
- MAGI2 (membrane associated guanylate kinase, WW and PDZ domain containing 2)
- KLHL26 (kelch like family member 26)
- CHMP6 (charged multivesicular body protein 6)
- POLR3G (RNA polymerase III subunit G)
- RAP1GAP (RAP1 GTPase activating protein)
- FKBP4 (FKBP prolyl isomerase 4)
- TGFBR2 (transforming growth factor beta receptor 2)
- CELSR3 (cadherin EGF LAG seven-pass G-type receptor 3)
- CDC42 (cell division cycle 42)
- SMNDC1 (survival motor neuron domain containing 1)
- POM121L9P (POM121 transmembrane nucleoporin like 9, pseudogene)
- ANXA11 (annexin A11)
- FAM120A (family with sequence similarity 120 member A)
- CD163 (CD163 molecule)
- ENPP1 (ectonucleotide pyrophosphatase/phosphodiesterase 1)
- APMAP (adipocyte plasma membrane associated protein)
